AACS
Homo sapiens, CM4AI KOLF21J CRISPRi Gene Perturbation Atlas, Harmonizome

Up-regulated genes (201):
TMEM88, POU3F3, C19orf67, NTSR2, CD5, HBA2, PAX7, PLEKHA8, ZC3H11D, IHO1, CLPSL1, TDRD6, PELI1, LYZL1, MMEL1, BNC1, PLVAP, ROPN1L, RNASE9, SLC9A2, KCNJ15, F2, C4orf50, BABAM2, ALX4,
TBX19, ANXA7, SLITRK4, SERPIND1, CD79A, NUDT15, USP26, KCNJ10, CFB, MAP3K19, TGM3, C12orf71, ACVRL1, GSG1L2, KLHL1, NXPE1, RAI2, LDLRAD4, SPAG7, RIDA, RIPK3, APMAP, FOXRED2, ZG16B, HPGDS,
CHRNA10, SLC1A5, PABPC1L2B, SMIM38, CSMD3, TNR, LMOD2, ADH1A, OAS3, EIF2S1, BTC, TGM7, ANO1, CTAGE1, TLDC2, POU2AF3, MSX1, OC90, IFNLR1, C1orf162, KLF2, SFSWAP, SCARA5, SLC4A1, FOXP3,
MAG, NUDT2, SPON2, ELOVL3, C1orf105, DPF3, TUBGCP3, CIMAP1D, GRIA2, TRIM24, MAP2, CNGB3, HLA-DMB, THEM5, EXOC2, SST, DIPK1C, CBLIF, SLC36A3, ANGPT1, SAGE1, PTGER4, TIGD5, PDCD1LG2, PRSS51,
LRRC43, HMX1, TWIST1, C1orf232, ACAN, MINDY4, C4orf17, MAEL, CISD2, KLHL31, OCM, BFSP2, POTEI, ABTB2, MARCOL, RGPD1, FADS6, C17orf78, ARMCX1, ICA1L, TRPV5, H1-0, NOP2, TGM4, S1PR5,
KL, FAM114A2, SAMD11, TCEA3, LBX2, CCDC116, IFITM10, SPATA9, SDSL, RFPL2, KLK7, SLC22A7, LST1, ISL1, GYS2, KCNH4, SYT15B, HERC5, SON, CH25H, IL40, FCGR3A, TRIM31, CHST11, POGLUT2,
CPN2, LRRC24, SPRYD4, TBC1D21, LYNX1, C9orf50, MPIG6B, UBE2U, UNC93A, LEF1, TPPP3, MGAT4D, GPR26, WNT2, METTL17, UNK, ENY2, RAX, OR52N2, FAM3D, SYNJ2BP, NPIPB7, PITPNM2, ENPP3, SOX6,
SHCBP1L, DUSP28, MCHR1, SIDT1, ARHGAP36, GOLGA6C, UTS2B, GPR55, PNMA5, CLEC1A, PRR18, C5AR2, DYNAP, C1orf185, CLEC18A, H3C13, DENND1A, APIP, NPR3, PTBP2, FYB1, ITPKA, NEUROD4, COL22A1, TMEM35A,
SIX2
